Organism: Mus musculus
Source: Enrichr library RNAseq Automatic GEO Signatures Mouse
Set type: genes differentially expressed between conditions of a GEO RNA-seq study

Up-regulated or higher (250):
Abhd18, Abhd3, Abi3bp, Adamts8, Angptl2, Ankrd33b, Ano1, Antxrl, Aox3, Apoe, Apof, Apol10b, Arhgef40, Arsb, Atp13a4, Atp5me, Awat2, Azin1, Batf, BC023829, BC024978, BC031181, Bcl7b, Bhlhe41, Bkgd,
Btnl10, Cadps2, Camk1d, Casp4, Ccdc122, Ccdc63, Ccdc91, Cd248, Cd69, Cd72, Cdkal1, Cdyl2, Cetn2, Cfap74, Cfb, Ch25h, Chp2, Chrnb2, Cog5, Col15a1, Cpsf1, Crispld2, Cspg4, Cyld, Cyp51,
Dcn, Dhcr24, Disc1, Duox1, Egflam, Egr1, Eif4g3, Ephb1, Epm2a, Errfi1, Extl1, Fam110a, Fam110d, Farsb, Fbf1, Fbxl17, Fcamr, Fdx1, Fkbp2, Foxs1, Fto, Galnt11, Gask1b, Gcnt1, Ggct,
Glrb, Gm10146, Gm10177, Gm12435, Gm12693, Gm15421, Gm17131, Gm20482, Gm28035, Gm29397, Gm38317, GM42641, Gm527, Gm7336, Gm8226, Gmds, Gusb, H2-Aa, Hapln3, Heatr5b, Hibadh, Hic1, Hivep3, Hsd17b7, Idi1,
Idi1-ps1, Ikzf4, Il15ra, Il1b, Il24, Inka2, Inpp5d, Ints2, Irgm2, Itga4, Itgal, Jun, Junb, Kcnc3, Kcne3, Kcnj15, Ldb3, Ldhd, Lpgat1, Ltbp4, Mapk4, Mfhas1, Mid1, Mipep, Mitf,
Mkx, Mmrn2, mt-Nd1, mt-Nd2, mt-Nd4l, Mvk, Nbea, Ncoa7, Ndufa1, Ndufa12, Neurl3, Nfia, Nhsl2, Nod2, Nopchap1, Nos2, Cnp, Nt5m, Nudt18, Olfml3, Orm1, P3h2, Pakap, Parp2, Pcdh10,
Pcdhb14, Pdcd4, Pde7b, Pdk1, Pfkfb3, Pin4, Pirb, Pparg, Ppfia1, Ppm1j, Ppp1r10, Psd2, Pyurf, Rab27a, Rasef, Rbm20, Rcn2, Rdx, Relb, Rffl, Rgs2, Ric3, Rnase1, Rnf125, Zfp36,
Rnf157, Rps12l1, Rps3a2, Rrm2b, Rtn2, S2bpcox16, Sack1b, Sc5d, Serpina3g, Setbp1, Sez6l, Sfrp1, Sfrp5, Shank2, Slc10a6, Slc15a2, Slc16a12, Slc20a1, Slc2a12, Slc9a5, Slit3, Smarca2, Smoc2, Snai1, Sowahb,
Sox5, Spdya, St3gal5, Stab1, Stxbp6, Sult1a1, Susd2, Synj2bp, Synpo2, Synrg, Sytl4, Tank, Tbc1d4, Tbck, Tcaf2, Tet1, Tex9, Tgfbi, Tgtp2, Thada, Thnsl1, Tle6, Tln2, Tmem141, Tmem177,
Tmem44, Tmtc1, Tnfaip3, Tnfaip8, Tnfrsf1b, Tnip3, Tnxb, Tppp, Traf1, Trim7, Tspan7, Tubd1, Tulp4, Ubash3b, Uros, Uvrag, Wars2, Zbed6, Zbtb38, Zdhhc21, Zfp1009, Zfp341, Zfp521, Zfp710, Zhx3

Down-regulated or lower (250):
Timm8a1, Lrfn4, Zfp251, Pdgfa, Depdc7, Zfp867, Exosc8, Plcd1, Cep20, Foxc1, Unc119, Cdk1, Plb1, Caml, Mthfd2, Apoc1, Septin8, Krt18, Cks2, Zfp568, Bltp3a, Ftl1-ps1, Eif4ebp1, Zfand4, Sap25,
Arl14ep, Rpl7l1, Sult2b1, Fzd2, Maea, Knop1, Vldlr, Phf10, Reps2, Amd1, Hmox1, Arvcf, Snx33, Mmd, Rpl3, Slc48a1, Zcchc3, Hspbap1, Cdk19, Sp140, Wtip, Parpbp, H2ax, Ddx39a, Cars1,
Osbpl3, Pkd2l2, Slc40a1, Psat1, Pfn2, Rnf39, Daxx, Arhgap44, Slc5a7, Glis3, Atg101, Ppp1r8, Marchf9, Glce, Cyp1b1, Rab34, Utp3, Fam171a2, Rbmxl1, Cgref1, Bend3, GM20388, Anxa8, Klrg2, Gars1,
Znrf3, Armcx2, Plekhh1, Nmi, Tcp11l1, Gclm, Rhod, Nmb, Plk1, Slc6a9, Elp5, Rfxap, Jmjd4, Ly6g6c, Haus4, Snurf, Cbx7, Fbxo45, Mcmbp, Erf, Aph1b, Cbx6, Alox12e, Cdkn1b, Ceacam20,
Xrn2, Spire2, Ppan, Trim32, Zfp82, Zdhhc20, Wfdc12, Tfcp2l1, Hccs, Arhgef2, Gm14494, Kpna2, Adissp, Cyp24a1, Ddr1, Trp53i11, Sesn2, Nusap1, Rgma, Cyp2d22, Hmgn2-ps, Reep4, Chac1, Prdx1, Wdr81,
Ecm1, Cdk5rap1, Nup62, Tmem62, Rhebl1, Tmem222, AI413582, Usf1, Pttg1ip, Dbndd2, Bbs4, Hps6, Gm9892, Snapc2, Bcorl1, Cdc34, Tmem154, Amotl2, Lime1, Ephb3, Psma1, Nptxr, Ajuba, Hspb8, Irf2bp1,
Adrm1, Sap30l, Pde10a, Gdpd1, Zfp623, Tmppe, Dsc2, Slitrk4, Vtcn1, Mnat1, Dnase2a, Lypd3, Slc29a2, Polr2e, Shmt2, Pck2, Ddx52, Lsm2, Pmm1, Exosc3, Adap1, Slc66a1, Pygo2, Star, Il3ra,
Ttc39c, Cd14, 2200002D01Rik, Ksr2, Ehf, Sall2, Zfp760, Ftl1, Ngef, Nde1, Acp3, Efna5, Pias1, Hira, Ech1, Psmd8, Lsm7, Polr2k, Tnpo2, Lipt1, St8sia4, Qtman, Ndc80, Phlda3, Kif3a,
Nt5e, Alyref, Mrpl49, Sbk1, Gm42878, Spink5, Epb41l5, Cd59a, Mier2, D17H6S53E, Det1, Simc1, Atf5, Leprotl1, Parp4, Npat, Esf1, Psma5, Ccdc86, Sin3a, AC244694.1, Tmsb15l, Pip4k2b, Wdr45, Cdkn2aip,
Mtbp, Klf16, Adprm, Tmem79, Ncoa4, Sap30, Evpl, Mocs3, Sh3bp5l, Cbx2, Rhobtb2, Ier3, Uck1, Adm2, Git2, Utp4, Osbpl9, Sap30bp, Rnf223, 9330151L19Rik, Zfp90, Rassf1, Arfip1, Zfp553, AU019823

Set: Conditional Nmi Mammary Wildtype GSE104238 1
Study: GSE104238
